Organism: Homo sapiens
Source: Enrichr library LINCS L1000 Ligand Perturbations
Set type: genes differentially expressed after treatment with a ligand
Resource: https://clue.io/

Up-regulated or higher (160):
DUSP2, AKAP12, PHLDA2, CRIM1, KCNJ16, NRIP1, VCPKMT, NR4A3, CD52, EGR1, ATP2B1, PHLDA1, TNFRSF12A, GREM1, TGFB1, LSP1, RB1CC1, LIF, PDZK1IP1, PAX2, CYBB, FILIP1L, CD9, TNFSF4, ATG101,
REEP5, CFLAR, TCIM, DUSP6, INSIG2, GNG11, REG1B, AREG, CLEC5A, CREM, HSPB8, ZNF652, CCL4, RPL37A, EIF5, SLC4A4, NR4A2, DAB2, CXCL2, OXTR, SLC31A2, PDE4B, REG1A, NEDD9, CCT2,
HES1, SIK1, FOSB, IER2, EMP1, THBS1, OLR1, ABCC3, MAFF, EDNRB, SLC3A1, PICALM, EMX2, KANK1, SLC30A1, HBEGF, SGK1, MCL1, ARID5B, DLK1, IVNS1ABP, CD83, EPN2, TRIB3, SDC4,
TSPAN12, PEA15, EREG, CHN1, BTG2, BHLHE40, LYPD1, RBM34, DOCK9, CA2, TFPI2, IL17RB, SATB2, PPM1A, HOPX, PLAT, SLC37A4, DUSP1, JUN, CDKN1A, STK17A, TNC, ARPC2, HIC2, ENC1,
LGALS3, DUSP5, HNMT, C5AR1, MYC, EGR2, GEM, TRIB2, CCNB2, NPC1, SIRPA, AK4, CD40, IGFBP7, SERPINE1, EGR3, MAP3K7CL, IER3, RGCC, RAB13, PLAUR, ZMIZ1, UFM1, ATF3, USP12,
PTGS2, HSPA8, H1-0, FZD6, CLDN10, DUSP4, WWP1, PDZD2, SUV39H1, F3, CX3CL1, ADAMTS1, MME, SLC20A1, KLHDC2, BST2, NR4A1, ZFP36, YWHAZ, FADS3, KIF5C, H2AC25, ZNF331, MKNK1, JUNB,
CD55, RPL36AL, MIR22HG, LMO2, SPON1, NPTX2, WASHC4, RGS1, ST3GAL6, TRIB1

Down-regulated or lower (156):
FXYD3, SMYD3, NR2F2, ANGPT1, CRABP1, SNAI2, TSPAN8, MAP2K6, APLP1, MAP1B, LAMB1, CFDP1, ID1, LTBP4, CHRNA3, TGFBI, IGFBP4, GCH1, ASCL1, DCN, TSPYL4, MAP7, OLFML2A, ZSCAN18, RDX,
PDLIM2, APOD, MFAP2, SERPINF1, COL6A3, RABGAP1, AKR1C1, ALDH3A1, SFN, CD320, GRIA2, AKR1C2, ARPP21, SCGB1A1, GRWD1, OLFML3, INSM1, EFHD1, IQGAP1, FBXO11, LPIN1, PTN, PALLD, CEACAM6, CA12,
TM4SF4, PTPN1, PEBP1, S100A14, WDTC1, CCL8, SELENOW, MAGED1, LAMP5, ICAM2, SERPINB4, DUOX1, S100A7, ALCAM, FAM171A1, CLTB, KRT4, PDLIM1, IFI27, GSTP1, NEFH, CDH11, GLB1L2, S100A8, VSNL1,
F12, MEIS1, SORD, SORBS3, COXFA4, BIN1, HSPG2, EPB41L4B, CRISPLD2, CEMIP, RAB31, TFF1, MARCKS, ALDH3A2, SULT1A1, FGB, CNDP2, MBP, SLC39A6, BEX1, PFN2, KRT19, RAB25, TFF3, IGF1,
COLEC12, EPM2AIP1, NISCH, DIO1, FABP5, LGALS3BP, TCN1, ABL1, CD24, CYB5A, MX2, LRRC15, ERAP2, TMEM14A, HBB, GAS1, PTK7, ECM1, HACD1, EFEMP1, SPINT2, S100P, PRELP, OLFML2B, SRPX,
ALDH2, SAT1, SULT1A2, BPIFA1, PPIC, MCCC2, NFIB, EMILIN1, GAS6, CEP57, ABAT, CST1, PLPP1, FMO3, SERPINB3, SCGB2A1, CCNB1, PDGFRA, AKR1B10, GPX2, GATA6, SON, CDKN1B, CELF2, BGN,
PURA, CXCL12, CHGB, MAGED2, TPM1, PNMA2

Set: HGF-HS578T
